Silenced gene: ZNF681
Species: Homo sapiens
Database: CM4AI KOLF21J CRISPRi Gene Perturbation Atlas, Harmonizome

Up-regulated genes (247):
ABCA4, ABCG5, ACOT6, ADAD2, AKR1B15, ANGPTL4, ANKRD33, AOC1, AP3D1, APBA1, ARHGAP36, ARHGEF5, ASCL5, ATR, AVPR1B, B9D2, BARX2, C17orf113, C4BPA, C6orf163, C6orf89, C9orf153, CALR3, CAMKMT, CARNS1,
CATIP, CATSPERT, CCDC170, CCDC42, CCER2, CD19, CD200R1L, CD300A, CD5, CD68, CD69, CDH10, CDH17, CDKN2C, CELF4, CENPT, CEP350, CFAP221, CFAP99, CHRD, CIROZ, CLEC4C, COL6A3, CSNK2A3, CTNNA1,
CWH43, CYP26A1, CYP4Z1, DCAF4L1, DCST1, DDIT3, DERPC, DNAH12, DNAH14, DSG3, DUXB, DYNLT4, ECE2, EFCAB3, EFCAB7, EMCN, FAF2, FAM167A, FAM221A, FCER1G, FCRL1, FETUB, FIGN, FKBP1C, FLVCR1,
FPR3, FSHR, FXYD6, GATA4, GFRAL, GGACT, GJB1, GLRB, GNGT2, GNRHR, GOLGA8H, GP1BB, GPAT2, GPBAR1, GPR22, GRXCR1, HCFC2, HCST, HECTD4, HFM1, HIC1, HMX3, HYAL4, IFIT2, IFITM10,
IL17B, IL1A, IL6, INKA1, IRF4, ITGA11, ITIH2, ITIH6, KCNJ16, KCNJ8, KCNK2, KIAA1755, KLB, KLF17, KLF9, KMT2A, KNOP1, KPNA7, KRT3, LAMP5, LAYN, LIF, LIME1, LIMS3, LMF1,
LYPD6B, MAGEB17, MC5R, MDGA1, MESP1, MFSD6L, MKRN2, MPIG6B, MPL, MROH2B, MROH7, MS4A12, MS4A4A, MSRA, MTCP1, MUC13, MUC16, MUC20, MYADML2, MYH13, MYL7, NCF2, NCKAP1L, NDUFB8, NKX2-5,
NLRP1, NLRP3, NPPB, NSF, NUGGC, NUTM2D, OPRD1, OR1D2, OR2A1, OR2A7, OR52N2, OR52P1, OSTN, PABPC1L2B, PAGE4, PAPSS1, PCDHB13, PCDHGA5, PCDHGB7, PIWIL1, PKN1, PLEKHA2, PLN, POPDC2, POU3F3,
POU4F1, POU5F2, PPM1D, PROS1, PRPH2, PRR23A, PRR29, PRSS51, PVALEF, PXT1, QNG1, RAB39A, RELN, RFPL2, RLIM, RNASEL, RSPH10B, RTCB, RTL5, SERPINC1, SETD7, SFTPB, SH3TC2, SIK2, SLC14A2,
SLC22A16, SLC34A3, SLC35G5, SLC39A11, SLC6A12, SLC6A17, SLC7A14, SMLR1, SNAP25, SPDYE17, SPOCK2, SPRR2F, SRSF8, SUGCT, TACR2, TCAP, TDRD10, TELO2, TIMD4, TIPARP, TMC2, TMED6, TMEM203, TMEM45B, TMEM87A,
TMEM88, TMIE, TMIGD1, TP53AIP1, TPPP2, TPPP3, TRIM68, UACA, UBE4B, UCP1, UCP3, UMOD, UPK3BL2, VEZF1, WBP2NL, WDPCP, WFDC8, WNK2, WNT3A, ZBTB42, ZNF32, ZSCAN32
